Organism: Rattus norvegicus
Source: Enrichr library TG GATES 2020
Set type: genes differentially expressed in rat or human cells and tissues after a compound
Resource: https://toxico.nibiohn.go.jp/english/

Genes (193):
Abcb1a, Abcc3, Abhd3, Ablim3, Acer2, Acsm2, Adgrv1, Akr1b7, Akr7a3, Aldh1a1, Aldh1b1, Ano7, Apoa4, App, Por, Arhgap11a, Armc9, Aurka, Aurkb, Avpr1a, Bcl3, Bmpr2, Bub1, C2h4orf46, Ccdc117,
Ccn2, Ccna2, Ccnb1, Cdc20, Cdc50b, Cdkn3, Cenpk, Cers6, Cimap1b, Cish, Cldn10, Cldn3, Clic2, Cmtm6, Cmya5, Crem, Cxadr, Cxcl1, Cyp17a1, Cyp1a1, Cyp1a2, Cyp26b1, Cyp2d4, Cyp4a1, Cyp4v3,
Cyp51, Cyp8b1, Dact1, Dact2, Dbr1, Ddhd1, Dennd2a, Dsc2, Dtx4, Dusp1, Ect2, Efna5, Lbp, Elovl2, Elovl5, Enc1, Esm1, Esr1, Exph5, Fam89a, Fer1l5, Fgl1, Fkbp11, Fmo5, Foxh1,
Gadd45b, Gas6, Giot1, Gja4, Gpnmb, Gpt, Gsta3, Gstm3, H6pd, Hdac2, Hhex, Hmox1, Hsd17b7, Hyls1, Id4, Idnk, Ier2, Ifitm3, Igfbp1, Il1r1, Il33, Il7, Insig1, Irak3, Irf2bp2,
Irf7, Izumo4, Jak3, Kif20a, Kif20b, Klf15, Kng2, Ldaf1, Lepr, LOC102553917, LOC501038, Lox, Lss, Ltc4s, Mab21l3, Manba, Map7d1, Mt2, Mturn, Mx1, Myorg, Naprt, Nav2, Nim1k, Nr0b2,
Nrep, Olr59, Osbpl3, Paip1, Paqr9, Pcolce, Pim3, Pklr, Pla1a, Plaat1, Plaat3, Plin2, Plk2, Pm20d2, Prlr, Prmt2ip, Prr5, Prxl2b, R3hdm2, Ranbp10, Rcan1, Rgs16, Rgs3, Rgs5, Rhof,
Rnpepl1, Rsad2, RT1-CE5, Scd, Serpina7, Sirpa, Skil, Slc16a6, Slc1a2, Slc27a5, Slc39a14, Slc44a1, Slc4a4, Slc7a7, Slco1a6, Smim22, Spc24, Sqle, Srd5a1, Srxn1, Stat3, Sult2a6, Thrsp, Tm7sf2, Tmed3,
Tmem252, Tnfrsf9, Trib1, Tsc22d3, Ube2c, Ugt2b1, Ugt2b34, Ugt2b34l1, Unc5cl, Usp18, Usp2, Vav2, Wfdc21, Xiap, Zdhhc23, Zfp36l2, Znrf1, Zswim1

Set: 29d fluoxetine hydrochloride
